Genes Down-Regulated In iSPNs Of 6 Mon HdhQ111 Vs HdhQ20 PMID32681824
Mus musculus, Enrichr library HDSigDB Mouse 2021

Study: PMID:32681824
Set type: gene signatures collected for Huntington's disease research
Resource: https://www.hdinhd.org/

Genes (539):
Abhd17a, Abhd6, Abhd8, Ablim2, Acd, Adck1, Adcy5, Add1, Adora2a, Aebp2, Aen, Aff3, Agap2, Aip, Ak1, Ak6, Akap9, Akt2, Aldoa, Alkbh7, Ampd2, Anapc16, Anapc7, Ankrd13a, Anks1b,
Ap1s1, Arel1, Arf1, Arhgap20, Arhgef40, Arhgef9, Arl3, Arpc2, Arpc3, Arpc5l, Arpp19, Arpp21, Arrb1, Asphd2, Atg101, Atg16l1, Atp2b1, Atxn1, Baiap2, Bcl11b, Bcr, Bex6, Bloc1s1, Bloc1s3, Brk1,
Btbd2, Bud23, Cacna2d3, Cacnb1, Cacnb2, Cacnb3, Cacng3, Calb1, Calm1, Calm3, Caln1, Camk2b, Camk2n1, Camk4, Camkk2, Camkv, Cap1, Capzb, Carm1, Cbfa2t2, Cbr1, Ccdc124, Ccdc181, Ccdc97, Ccm2,
Cct7, Cd63, Cdk2ap1rt, Cdk5r2, Cdk5rap3, Celf3, Celf5, Cerox1, Cfl1, Chchd10, Chmp3, Chmp4b, Chn1, Ciao3, Cipc, Cited4, Ckb, Clip4, Clpp, Clspn, Cndp2, Cnppd1, Cnr1, Coa3, Coa6,
Cog4, Coro2b, Cox4i1, Cox8a, Cpa2, Cpsf7, Cracdl, Crip2, Crlf2, Ctnna1, Ctxn1, Cux1, Cwc15, Cyfip2, Cyld, Dach1, Dbnl, Dbp, Dclk2, Dcph1, Dctd, Ddit4l, Ddt, Ddx23, Dgkb,
Dguok, Dhps, Dlg4, Dlgap2, Dlgap3, Dmtn, Dnajc11, Dnhd1, Dock4, Dpp7, Dr1, Drd2, Dynll1, Eepd1, Ehmt2, Eif4h, Eif5a, Elmo1, Elmo2, Elmo3, Epb41l1, Epm2a, Ercc1, Ermard, Exosc10,
Exosc4, Exosc5, Fahd1, Fam131a, Fam163b, Fam168b, Fbxl16, Fdps, Fdxr, Fgfr1op2, Fkbp8, Flywch1, Fn3k, Foxo1, Foxp1, Fscn1, Gadd45b, Gamt, Ganc, Gapdhrt2, Garem1, Gas2l1, Gas7, Gcc2, Git1,
Gmnn, Gnal, Gnao1, Gnb2, Gnb5, Gng7, Golph3l, Gpd1, Gpm6b, Gpr150, Gpr155, Gpr6, Gpr88, Gprin3, Gps2, Gramd4, Grid1, Gripap1, Grsf1, Gsk3a, Gtf2e2, Gtpbp6, Gucy1a1, Gucy1b1, Gzf1,
Hacl1, Hagh, Haus8, Hebp1, Hint2, Hipk4, Hirip3, Hlf, Hmgb1, Hnrnpdl, Homer1, Hpca, Hpcal4, Hras, Hrk, Htt, Ier5l, Ift20, Ift57, Il17rc, Il34, Inf2, Ing1, Inpp4a, Itgb1bp1,
Itpka, Jakmip1, Jph4, Kat2a, Kcnab1, Kcnd2, Kcnk2, Kcnt1, Kctd1, Kctd17, Kdm3a, Kdm3b, Kdm4b, Klc1, Klhdc3, Klhl2, Krt10, Krt9, L3mbtl2, Lamtor3, Lamtor4, Lancl1, Larp7-ps, Lcmt1, Ldhb,
Ldhd, Lig1, Lonp1, Lpcat4, Lrrc49, Lsm14b, Lynx1, Lyrm2, Map2k1, Map6d1, Mapk4, Mapk8ip1, Mapre2, Mast3, Mbd2, Mbd3, Mbnl2, Mdfic, Me3, Med16, Med22, Med25, Med27, Med6, Mef2d,
Meis2, Mepce, Micos10, Micos13, Mink1, Mkrn1, Mlf2, Mlycd, Mrpl12, Mrpl18, Mrpl38, Mrpl9, Mrps10, Mt3, Mtch1, Mtcl1, Mtmr11, Mtrr, Mtx1, Myt1l, Naa38, Naa60, Nans, Napa, Naxd,
Nckap1, Nckap5l, Ndufb11b, Ndufs2, Ndufs3, Ndufs7, Ndufs8, Necab1, Necab2, Nedd4l, Neil1, Neto2, Neu2, Nfe2l1, Ngef, Nob1, Nolc1, Nop10, Npas2, Npl, Nr2f6, Nr3c1, Nrgn, Nudt3, Nup37,
Nup43, Odad4, Osbpl8, P3h1, Pacs1, Pacsin1, Paip1, Pard6a, Park7, Pcp4, Pcp4l1, Pde10a, Pde1b, Pde7b, Pde8b, Pdp1, Pdrg1, Pef1, Pelo, Penk, Pex14, Pex16, Pex19, Pfdn6, Pfn1,
Pgbd5, Pgs1, Phactr1, Phactr3, Phyhip, Picalm, Pkm, Plcb1, Pld3, Pld5, Plvap, Pno1, Polg, Polr2c, Polr2f, Ppa1, Ppa2, Pphln1, Ppp1ca, Ppp1r14bl, Ppp1r1a, Ppp1r1b, Ppp1r8, Ppp1r9b, Ppp2ca,
Ppp2r2a, Ppp2r2c, Ppp3ca, Ppp4r4, Prkaca, Prkcb, Prrt1, Psd, Psmb2, Psmb6, Psmd13, Psmd8, Ptk2b, Ptk7, Ptms, Ptpn5, Pus7l, Rabl6, Rac1, Rad9b, Rap1gap, Rarb, Rasd2, Rasgef1a, Rasgrp1,
Rasl11b, Rbbp7, Rbfox1, Rbks, Rbm17, Rbsn, Rcn1, Recql, Rgs10, Rgs14, Rgs4, Rgs7bp, Rgs9, Rhobtb2, Rhot2, Ric8b, Rilp, Rilpl1, Rmnd5b, Rnf166, Rnf227, Rnf34, Rnf6, Rpf1, Rpl18,
Rpl19, Rpl26, Rpl8, Rps19bp1, Rps6ka4, Rpusd1, Rundc1, Rxrg, S100a10, S100a6, Sbds, Scn4b, Scrn1, Sdcbp2, Sdccag8, Sdhc, Sec13, Sec14l1, Selenom, Sema7a, Septin5, Sh2d5, Sh3bgrl3, Sh3glb2, Sipa1l3,
Slc18a2, Slc4a4, Slmap, Smap2, Smarca5, Smarcd1, Smarcd3, Smim14, Smndc1, Snapc2, Snapc3, Snrpb, Snx3, Spata2l, Spg21, Srek1, Srm, Ssbp4, Ssna1, St8sia2, Stk25, Stoml2, Stub1, Stx2, Sybu,
Syndig1l, Synpo2, Tacc1, Tbc1d20, Tbc1d8, Tcea1, Tceal3, Tcof1, Tdrd7, Tef, Tesc, Thoc6, Tial1, Tiam2, Timm13, Tle5, Tmed1, Tmem106c, Tmem109, Tmem116, Tmem186, Tmem198, Tmf1, Tomm34, Tomm40l,
Tomm5, Tomm7, Tomt, Top3b, Tpm2, Tpst1, Trim27, Trim41, Trim62, Trim9, Tsr3, Ttc12, Ttc3, Ttc4, Tubg2, Txndc12, Txnl4a, Tyw3, Ubald1, Ube2g2, Ubl3, Ubqln4, Ubtf, Ubxn6, Uqcrq,
Utrn, Vrk1, Wdr18, Wipf3, Xab2, Ypel2, Ypel5, Ywhaz, Zbtb12, Zbtb8a, Zfand2b, Zmym3, Zmynd8, Zswim6
